# PIKFYVE

Organism: Homo sapiens
Source: Harmonizome dataset LINCS L1000 CMAP CRISPR Knockout Consensus Signatures
Set type: gene perturbation
Association: gene-gene associations by differential expression of gene A following perturbation of gene B
Measurement: gene expression by L1000 assay

phosphoinositide kinase, FYVE finger containing. Phosphorylated derivatives of phosphatidylinositol (PtdIns) regulate cytoskeletal functions, membrane trafficking, and receptor signaling by recruiting protein complexes to cell- and endosomal-membranes. Humans have multiple PtdIns proteins that differ by the degree and position of phosphorylation of the inositol ring. This gene encodes an enzyme (PIKfyve; also known as phosphatidylinositol-3-phosphate 5-kinase type III or PIPKIII) that phosphorylates the D-5 position in PtdIns and phosphatidylinositol-3-phosphate (PtdIns3P) to make PtdIns5P and PtdIns(3,5)biphosphate. The D-5 position also can be phosphorylated by type I PtdIns4P-5-kinases (PIP5Ks) that are encoded by distinct genes and preferentially phosphorylate D-4 phosphorylated PtdIns. In contrast, PIKfyve preferentially phosphorylates D-3 phosphorylated PtdIns. In addition to being a lipid kinase, PIKfyve also has protein kinase activity. PIKfyve regulates endomembrane homeostasis and plays a role in the biogenesis of endosome carrier vesicles from early endosomes. Mutations in this gene cause corneal fleck dystrophy (CFD); an autosomal dominant disorder characterized by numerous small white flecks present in all layers of the corneal stroma. Histologically, these flecks appear to be keratocytes distended with lipid and mucopolysaccharide filled intracytoplasmic vacuoles. Alternative splicing results in multiple transcript variants encoding distinct isoforms.[provided by RefSeq, May 2010] (NCBI Entrez Gene Database, 200576)

Increased expression (249):
PCNA, KIF20A, PDGFC, SERPINE2, TPSAB1, SUB1, TMT1A, ANPEP, MMP9, SCGB2A2, S100A8, XIC, MS4A3, CSRP3, DNAJA3, CHI3L1, LYZ, SERPINA1, TYMS, SCGB1D2, SRGN, NHERF1, PCLAF, CLC, MYBL1,
ABCD3, ITM2A, PRC1, RPS6KA5, PTK2, WNT5A, SCD, SLC39A14, DNMT1, NPM3, UAP1, SACS, CRTC3, PRG2, ADAM9, RLIG1, S100A9, SKP2, MAN2A1, SLC26A2, GATM, GAS1, COL5A2, CXCL9, AKAP7,
FGFR3, CDC7, SNX7, FUBP1, CEACAM8, PLOD2, TNFAIP6, PLS1, DEFA4, CRKL, SNRPB, FBXO3, MPO, YTHDF1, LTF, PURA, PBX1, KLHL9, MANSC1, LBR, PITX1, SLC24A3, CCNE2, SLC22A4, TCN1,
TNC, SORL1, ALOX5AP, DLG1, PXMP2, S100A12, MEX3D, CPA3, NCK1, NELL2, PRKD3, RMI1, RAD51AP1, AGPAT5, AFG2B, FCER1G, TM2D3, SNX10, TYROBP, LMNB1, PTGS2, LUC7L3, TSEN2, SEPTIN7, CEP55,
APOB, SLC3A1, NR2F1, ASPM, KCNN4, KLHL23, TMEM106C, MCM6, MGAM, RNF24, TMEM109, GNAQ, FAM8A1, PKP2, PSTPIP2, PCSK6, USP1, CDS1, EIF4G1, OIP5, BPI, LOX, VCAM1, NINJ2, SLC38A1,
HOXC6, DDX21, ZFC3H1, MTA1, SSX2IP, SLC37A4, FBLN1, PAXIP1, MAD2L1, S100A2, GSTA1, MPZL2, SMC1A, MPI, MTRR, FASN, MCM2, SLC1A3, NEK2, AMD1, RAD23B, EMP3, SAC3D1, RPA1, VPS13A,
MAP7, PANK3, CANT1, CHD9, KIF23, SACM1L, PXDN, PRIM1, NEDD4, CHSY1, PCK1, TMPO, TNKS, ELANE, ABCC4, KANK1, GRAMD1C, RAB11A, MAPK1, YEATS4, ATAD2, NCAPD3, DEPDC1, ATP11B, TMEM45A,
CCNB2, PSPH, SFRP1, COL6A2, RRM2, ARG1, C3, CRNKL1, VCL, CANX, CLEC5A, FEN1, MEIS2, TUSC3, PRKCI, NECAP1, CENPU, COBL, SLC22A5, XK, HMMR, TOM1L1, CCL2, PTPN3, C9orf40,
VPS28, TNFSF13B, FASTKD3, TIA1, LOXL2, CRISP3, RACGAP1, ACSL1, RNASE3, GINS1, REEP1, KCTD3, NIBAN1, NUSAP1, ABHD10, ALOX5, ACYP1, ECT2, APMAP, PIAS1, SEH1L, PGM3, TFRC, NUP153, CDC23,
NOTCH2, ERLIN2, FKTN, SOX9, STEAP3, LEPROTL1, FANCL, TOMM34, SLC2A4RG, ANP32E, TSPAN13, KIF14, HADHA, CEP170, ARHGAP29, CLEC11A, CNOT7, IMPA2, CDC42EP3, NDUFB6, SMCHD1, NACC2, DCK, PAXBP1

Decreased expression (250):
HSPA1A, RPS4Y1, TUBB2A, HSPA2, NPIPB3, IFI27, ATF3, TFPI2, KLF6, EIF1AY, MVP, ECM1, COG7, MX1, PUF60, CCN2, CDKN1A, TSPYL5, IGFBP2, ISG20, AKAP12, KLF4, KDM5D, BHLHE41, TXNDC9,
EGR3, IFI6, NR4A2, NRCAM, PBX3, UCHL1, CRABP1, HSPB1, RNASET2, CXCL14, ACP5, SELE, DHDDS, DNAJB1, ISG15, EDN1, GPM6B, IER5, CHAC1, IRS2, SH3TC1, EGR1, GNAS, GULP1, OAS1,
BEX4, YBX3, GNG11, SCG5, SAT1, ARMCX1, NPEPL1, CCN3, EIF5A, SCUBE2, PCP4, HERC6, IFIT1, KYNU, HSPA6, CD52, COX7A1, NR4A1, TARBP1, CRYAB, IFIT3, CTSD, OAS2, TM4SF1, TBC1D8,
CAST, HMOX1, ASS1, ASCL1, CXADR, MX2, TBX2, SEMA3B, CYBA, NR4A3, CLEC3B, PLAAT3, TUBB2B, HOMER1, CALB1, TMEM140, FCGBP, TAC1, DNAJB6, CLEC2B, GCNT3, APBB1IP, GPR137B, FABP5, IRF7,
PCDH9, NVL, EMP1, AKIRIN1, HTR2B, MDK, PHF11, NEFM, CMAHP, TYR, WFDC2, ZNHIT1, FOSB, CAPN3, CRIP1, CDC16, MUC4, TMC5, L1CAM, PMEL, SLC16A6, ESRP1, THEMIS2, CTNNAL1, CYB5R1,
PLA1A, LCK, TYRP1, GLA, EGR2, POU2AF1, CYP1B1, UCP2, CD36, RGS5, MAL, HERC5, BMP7, MAFB, ADH1B, USP9Y, AHCY, OASL, MUC5AC, ZIC1, HEY1, NEDD9, NDRG4, ZNF331, SFRP4,
IFI44, PAPSS2, MAD1L1, CD79B, GABARAPL1, DCLK1, KLF2, ACTG2, PTPN1, MAOA, SLC18A1, TARP, DDIT3, SP110, DDR2, FGB, UPP1, NEU1, TCIM, NUDT9, INA, PARD3, A2M, UBE2E3, NRN1,
MYH10, NUDC, PELI1, CHRNA3, PRKCD, TRIP6, MME, CEBPG, GADD45A, MYO1B, CXCL5, IFIH1, PEG10, ROBO1, NDN, ETS1, PIEZO2, PPP1R15A, SWAP70, PYCARD, POLR2I, H2BC21, ABCG2, PMAIP1, CXCL8,
UBE2L6, MAP1LC3B, ATP5F1C, MYL6B, ICA1, LY6D, MEN1, TFF1, QRSL1, SLC45A2, MEF2C, CLDN7, FYN, LEFTY1, SLC3A2, DUSP10, PLP1, SPON2, CASP10, EMX2, BAMBI, SLC67A1, RRAGD, FZD10, SLAMF7,
BECN1, DCT, TACC2, CLDN5, GPR183, TSPAN3, BUD31, PON3, ESD, EFNB2, ITGB1BP1, ZNF394, STMN2, OSBPL9, MEOX2, PIK3C3, DDX11, CRABP2, CEACAM5, GPC4, MLANA, VGLL4, PNOC, SP100, RELB

Link: https://ncbi.nlm.nih.gov/gene/200576
